# LYPLA1

Organism: Homo sapiens
Source: CM4AI KOLF21J CRISPRi Gene Perturbation Atlas, Harmonizome

Up-regulated genes (232):
STING1, CGB7, UTS2, PLA2G2A, RXFP1, H1-0, GRIN2B, MSX1, GBP4, CYSLTR1, C1orf146, ABI3, LMOD3, GNG5B, CDH5, NCAN, WDR93, LAT, GPR78, DUSP9, PTPDC1, GOLGA6L4, GDF6, PEX3, MEIOB,
CABP4, USP26, ST8SIA5, CLIC5, NPFFR1, COL9A1, CCNP, LOC124900192, MINDY4B, ALPK2, LOC122539214, C7orf57, MUC13, KCNV2, ADAMTSL5, CYP3A4, WFDC11, ATP13A4, EXT2, RBM20, C6orf58, DRP2, CNOT8, CNP, H1-5,
PADI1, MBLAC1, SFTPB, SPACA9, PKP4, GPBP1, FIRRM, ZGLP1, CHRFAM7A, AKR7L, CSF2, TMIGD2, C2CD4B, LOC107986837, ZNF593OS, SDHAF4, C13orf46, NSG2, LCT, SLAMF1, FAM151A, GLUD2, CCDC9B, CRACR2A, FAIM2,
GET4, GJD4, RSAD2, C17orf113, ENTPD7, ILRUN, A3GALT2, SLC35G6, KLK3, NR4A3, SNX20, CSMD2, SNAP25, APOA2, OR8J1, ANO8, ADAM7, MT1M, ZNF248, SERPINA12, UPK3A, PLGLB1, CEL, PHACTR3, PNOC,
MAP3K11, GPAT2, TRIM63, SP7, ALOX15, OR14A2, CCDC13, TMPRSS11A, SPMIP6, AGT, DIPK1C, DLGAP2, TBXA2R, GAPDHS, FAM216B, P2RX2, NPIPB7, PSMA8, GP2, CCDC80, SLC16A11, H3C3, TNFSF15, OR9Q1, H1-3,
PTOV1, TSPAN16, LRRC10B, KCTD6, LTB, CCNB3, H4C9, UBFD1, CEBPE, EDN3, RASAL3, SUPT20HL1, BCO2, LMNTD2, DLK1, BTK, OR56A4, PLA1A, MX1, SLC7A5, GLYATL1B, SVBP, UNC45B, GPR26, ZBP1,
CRH, RWDD3, WFDC9, THSD8, CYP2D6, NCSTN, PATE2, LOC124903317, SH2D6, KCTD11, PLGLB2, PGBDF, LIPH, PRPF3, VWA3A, PDE6G, FAM162B, WDR54, TIMD4, FAM180B, ADAR, KCNG2, APOH, PDCL2, ARMH2,
OXER1, HAGHL, LDLRAD2, SPDEF, LGR5, SPEF1, COBLL1, CCDC77, HCRTR1, ZNF229, MOG, GALNT5, ATP8B1, MARCOL, ZAP70, SPADH, PLCD4, PCDHGA2, SWSAP1, CEBPA, SPTBN5, HES3, BPIFB4, OR2AG1, ARSI,
PRM1, KBTBD4, CATIP, KCNJ4, TMEM26, TAL2, ZC3H18, CRYBB2, TBX20, SEPTIN12, OR10AG1, MYBPC1, UPK1B, GJA9, ZNF799, NCKAP1L, LEPR, PCSK6, PADI3, NR4A2, DHH, TAS2R46, RLIM, HABP2, ADAM20,
FNDC8, RUNX3, MXRA5, FGF9, TAS2R19, NUTM2E, VEGFB
